CPC007 VCAP 6H-cid 755673-10.0
Homo sapiens, Enrichr library LINCS L1000 Chem Pert

Set type: genes differentially expressed after treatment with a drug or compound
Resource: https://clue.io/

Up-regulated or higher (29):
- HUWE1 (HECT, UBA and WWE domain containing E3 ubiquitin protein ligase 1)
- GNAT1 (G protein subunit alpha transducin 1)
- HSPG2 (heparan sulfate proteoglycan 2)
- REEP4 (receptor accessory protein 4)
- IBTK (inhibitor of Bruton tyrosine kinase)
- PPIA (peptidylprolyl isomerase A)
- DLEC1 (DLEC1 cilia and flagella associated protein)
- PPFIBP2 (PPFIB scaffold protein 2)
- NPAS2 (neuronal PAS domain protein 2)
- HTR5A (5-hydroxytryptamine receptor 5A)
- PDE4DIP (phosphodiesterase 4D interacting protein)
- SMC3 (structural maintenance of chromosomes 3)
- P2RY14 (purinergic receptor P2Y14)
- IL22RA1 (interleukin 22 receptor subunit alpha 1)
- HINT1 (histidine triad nucleotide binding protein 1)
- TAF6 (TATA-box binding protein associated factor 6)
- ATP5F1D (ATP synthase F1 subunit delta)
- IDH3A (isocitrate dehydrogenase (NAD(+)) 3 catalytic subunit alpha)
- MTCL1 (microtubule crosslinking factor 1)
- GUF1 (GTP binding elongation factor GUF1)
- HUNK (hormonally up-regulated Neu-associated kinase)
- NPHS1 (NPHS1 adhesion molecule, nephrin)
- PSMB1 (proteasome 20S subunit beta 1)
- PRKCI (protein kinase C iota)
- RGS9 (regulator of G protein signaling 9)
- KLHL35 (kelch like family member 35)
- RBCK1 (RANBP2-type and C3HC4-type zinc finger containing 1)
- P2RY2 (purinergic receptor P2Y2)
- CCND1 (cyclin D1)

Down-regulated or lower (32):
- ACSBG1 (acyl-CoA synthetase bubblegum family member 1)
- ADGRB3 (adhesion G protein-coupled receptor B3)
- AMZ2 (archaelysin family metallopeptidase 2)
- ATF7IP (activating transcription factor 7 interacting protein)
- ATXN3L (ataxin 3 like)
- AZI2 (5-azacytidine induced 2)
- BABAM2 (BRISC and BRCA1 A complex member 2)
- BAIAP2 (BAR/IMD domain containing adaptor protein 2)
- BNC2 (basonuclin zinc finger protein 2)
- BTG3 (BTG anti-proliferation factor 3)
- CALCB (calcitonin related polypeptide beta)
- CASKIN2 (CASK interacting protein 2)
- CASP10 (caspase 10)
- CCNA2 (cyclin A2)
- CD84 (CD84 molecule)
- CDK1 (cyclin dependent kinase 1)
- CLSPN (claspin)
- CTNNA1 (catenin alpha 1)
- DNPH1 (2'-deoxynucleoside 5'-phosphate N-hydrolase 1)
- DUSP7 (dual specificity phosphatase 7)
- FAM184A (family with sequence similarity 184 member A)
- GATA3 (GATA binding protein 3)
- GLRX (glutaredoxin)
- HADHB (hydroxyacyl-CoA dehydrogenase trifunctional multienzyme complex subunit beta)
- MIF (macrophage migration inhibitory factor)
- OXCT1 (3-oxoacid CoA-transferase 1)
- PGRMC1 (progesterone receptor membrane component 1)
- PIN1 (peptidylprolyl cis/trans isomerase, NIMA-interacting 1)
- PKP3 (plakophilin 3)
- PLS1 (plastin 1)
- RETREG2 (reticulophagy regulator family member 2)
- ZNF451 (zinc finger protein 451)
